Organism: Homo sapiens
Source: Harmonizome dataset Carcinogenome Chemical Perturbation Carcinogenicity Signatures
Set type: small molecule perturbation
Association: gene-small molecule perturbation associations by differential expression of gene following small molecule perturbation
Measurement: gene expression by L1000 assay

Increased expression (14):
UBQLN2 SPAG4 MYC TPD52L2 TCFL5 HBA1 RAB21 MAST2 POLE2 CXCL2 PDIA5 AGR2 HMGA2 HOXA10

Decreased expression (18):
YME1L1, PIK3C2B, UFM1, PCNA, ALDOC, STX4, IDH3B, PRR15L, COG7, HSPB1, MLLT11, FIG4, ABI1, PMM2, CLPX, MAVS, KATNIP, ANKEF1

Gene set: CRCGN015_MCF10A.WT.HP_24H:E15
bisphenol-a 11.11 um perturbation at 24 h in MCF10A.WT.HP (Carcinogenome)
